# RAG2

Organism: Homo sapiens
Source: Harmonizome dataset CM4AI KOLF21J CRISPRi Gene Perturbation Atlas
Set type: gene perturbation
Association: gene-gene perturbation associations by differential expression of gene A following perturbation of gene B
Measurement: gene expression by RNA-seq

recombination activating gene 2. This gene encodes a protein that is involved in the initiation of V(D)J recombination during B and T cell development. This protein forms a complex with the product of the adjacent recombination activating gene 1, and this complex can form double-strand breaks by cleaving DNA at conserved recombination signal sequences. The recombination activating gene 1 component is thought to contain most of the catalytic activity, while the N-terminal of the recombination activating gene 2 component is thought to form a six-bladed propeller in the active core that serves as a binding scaffold for the tight association of the complex with DNA. A C-terminal plant homeodomain finger-like motif in this protein is necessary for interactions with chromatin components, specifically with histone H3 that is trimethylated at lysine 4. Mutations in this gene cause Omenn syndrome, a form of severe combined immunodeficiency associated with autoimmune-like symptoms. [provided by RefSeq, Jul 2008] (NCBI Entrez Gene Database, 5897)

Increased expression (227):
TPH1, PODN, CRYBB2, C8orf74, HTR1B, RSPH10B, ACADL, TIGIT, SPMIP2, RHCG, NXPE1, OR52H1, SYTL4, TSKS, PDK4, PRB3, HIC1, PCDHB12, COL15A1, LINC02798, FPR1, SMIM31, CD14, KLRK1, FGL1,
CARD16, LIPC, KLF14, PLVAP, CFHR4, XPNPEP2, HLF, ENPP6, TNFRSF13B, GLUD2, HES5, LCN15, F2, BMP3, SOWAHB, GNG13, NPIPA3, MUC21, CRYGA, FSCN2, MYOM3, DIRAS2, RIMBP2, RASSF10, AMTN,
TMEM100, PTH2, OLIG3, SIGLEC1, SLC30A2, PRDM13, CFAP45, DIPK2B, CBLIF, TCIM, GUCY1A1, GGTA1, PHF24, GPR33, VN1R1, SPIC, AJM1, BNIP5, CIMIP7, PNMA6F, PPIAL4H, ADAMTSL4-AS2, ANKRD42-DT, PRRT1B, ZNF593OS,
GLYATL1B, WDR97, FIMP1, PDC, VCX3A, MTMR11, REC114, MYH15, MSX1, ERVFRD-1, MPIG6B, CCDC17, PCDHA7, PTH, FMR1NB, RDH8, MYL10, CFC1, LY6K, GCSAM, HTR3C, F5, MOV10L1, LGSN, FOXD1,
GSTT2, PLGLB1, FNDC1, KCNK3, TCEA3, TNR, S100A14, BTNL8, GLOD5, DUOX2, BMX, KCNC2, CSF1R, TECRL, TBC1D21, CSF3R, FZD1, ECM1, AGR2, PRSS55, GPR50, C2orf66, PRM1, UGT2B17, GPR62,
OR13G1, C1orf105, KCNA5, CCNA1, LRRN4, GOLGA8J, PHACTR3, TPPP2, ANKRD55, CTXN2, EMP1, DRD1, WNT7B, EVPLL, IL1B, TEKT2, FSHR, C8A, CHST1, ANKRD2, CYP7A1, RHAG, DSPP, CD3E, ABRA,
GRAPL, TEX38, PADI6, SSX3, RP1, OR52I2, MROH2A, RNASE7, CCDC83, ZNF534, PATE2, CYP2C19, EVPL, MAS1, ITPRID1, SEZ6L, ANGPTL7, NPIPA6, CA8, ADAP2, F7, ZNF736, HMGCS1, SMARCD3, RBM6,
GIT1, DYRK1A, MGAT5, L3MBTL4, SLC30A10, PPP2R5D, EPHX2, CSK, CNRIP1, MST1, OR8D4, FAM153A, TMEM94, SLC38A2, LRRC74A, ZNF780B, RAD18, CRELD1, TNFSF4, PDGFRB, SP140, ICE2, CISD2, GLI1, KDM4C,
MAP3K19, HSF5, LTBP2, ZNF446, TERB1, PPP1R14C, UBXN10, MMP24, BRINP3, CXCL14, NGEF, GCNA, ECHDC2, ABHD3, TRUB1, TSSK3, ANPEP, ZBTB25, C5orf34, TFPI2, VAT1L, KATNIP, DCDC2B, MNAT1, SERTM1,
PLSCR2, ZSCAN20

Decreased expression (123):
MFSD6L, FOXP2, KAT2B, WNT5A, MPPED1, RPL4, TRPM2, MRNIP, LETM2, SLC22A7, NGB, GPAT2, CPO, C10orf90, SYCP3, MMP19, TMEM86B, TICAM1, CIMAP1D, CNGB3, MYOCOS, C11orf42, LDB3, SRP72, HAL,
IL4, CATSPERD, PTPRQ, HRH1, AKR7L, LCN10, NAGK, PDE7B, MUC6, LCP1, LDLRAD2, ECHS1, C17orf100, LRRC41, JMY, CALM3, PPDPF, MAP3K21, PRMT2IP, PPP2R3B, CYB5D2, PGAM1, CRYGS, THOC2, ZNF287,
RPA3, NT5DC2, RPL13A, RPS4X, EBP, LONRF1, ATAD3B, RHOXF1, CETN2, MRPS15, THAP2, FYB2, MIXL1, RBM14, NPRL2, FADS3, RSPO2, MOB3C, LOXHD1, MXRA5, SBK2, RPL14, TNFRSF25, FAU, SEPTIN4,
ZNF829, ALPK2, TSHR, ZNF655, EIF4A1, PPIC, AP2S1, AP2B1, SRRM5, ASB14, ALX1, OTX1, FAM181B, MGAT4B, SAAL1, TMEM17, HIGD1B, TMEM229A, P2RY11, CENPN, FAM24B, CCDC177, SPSB2, NCAM2, AKR1E2,
CIB1, NACA, GTF2A2, FECH, ECSIT, SREBF1, UBE2J2, GOLGA4, CEP290, SMUG1, CEBPD, KPNA2, ISG20, CPNE1, KCNK17, SPPL2A, PET100, FJX1, GATD3, SPDYE12, IFT25, RPRML, STX7
